FAM200B
Homo sapiens, Harmonizome dataset LINCS L1000 CMAP CRISPR Knockout Consensus Signatures

family with sequence similarity 200 member B (NCBI Entrez Gene Database, 285550)

Link: https://ncbi.nlm.nih.gov/gene/285550
Set type: gene perturbation
Association: gene-gene associations by differential expression of gene A following perturbation of gene B
Measurement: gene expression by L1000 assay

Increased expression (249):
IFI27, HSPB1, CSTA, HSPA1A, ISG20, MAL, IFI6, ID3, SERPINB2, CCN2, MT1X, RELB, S100A7, GPRC5A, AKAP12, S100P, KRT13, HSPD1, ABCG2, ANXA1, CEMIP, CXCL8, ISG15, CCNA2, H2BC5,
ERAP2, NEBL, KRT15, IFI44L, ATF3, GYPC, MYO1B, CYP4B1, KRT14, SAMD9, KLF6, RCAN1, MMP12, LY6D, SFRP4, SSBP2, NUDT4, SLC6A14, SERINC5, ALDH5A1, MX1, MT1H, MT2A, PLS3, PI3,
KLK10, IFIT3, SP110, IKBKE, XPO7, IL2RG, USP18, SELL, SLC16A1, IFI44, SLPI, CCL20, KRT6A, POU2AF1, TARBP1, ERAP1, PTGES, RHOB, ABLIM1, ADM, COG7, MT1HL1, CCL5, RBM34, IFIT1,
UQCRH, CD3D, NRN1, SPRR3, CTTN, ARHGAP15, RHCG, CD27, CMAHP, MYO1C, IFIH1, WDR7, MZB1, MT1G, CHST11, OGA, IFI16, FGFBP1, LAMP3, JAK2, DKK1, SP100, RTCA, ROBO1, CALB1,
NDRG1, HSP90AA1, LBH, PRKCH, ATOX1, ADPRM, OAS2, CRABP2, MXI1, TUBB2B, FOXO1, STAT5B, TNFAIP3, LSM5, SLC4A1, LAMC2, EIF2S3, MME, AIM2, NPIPB3, CDKN1A, DSG3, OAS1, KRT81, SLC2A1,
JARID2, UPP1, GPM6B, LGALS3BP, SLC12A2, BCL3, VAMP5, OSBPL9, GM2A, CNTN1, AQP3, BAG3, KLF7, CA12, MED6, H2AC6, HBEGF, SERPINB5, SPRR1B, PCTP, ZMAT3, EIF5, XIC, RMND1, EIF5A,
AOC1, RIOK3, SPTBN1, SSR3, KRT5, TRIM22, AEBP1, SP140L, SCEL, PLP1, REEP5, KLF9, PEBP1, ELL2, MAGEA3, KYNU, AOPEP, OAS3, HEY1, SET, ALOX5AP, LYST, DNAJB2, ITGA6, VEGFA,
ENTPD1, S100B, RSL1D1, SLC18A1, RIGI, BIRC3, CHIT1, TPM4, LAIR1, HERC6, PTPN1, CRYBG1, LGALS9, DAAM1, STK10, P4HA2, DIPK1A, LCP1, ME2, NMRK1, SERPINB1, OPTN, CD3E, PIGP, RNF125,
RAP1B, CDC42SE1, CD93, TDRD7, POU4F1, HSPA8, ALCAM, SRPX2, IRF1, TSPAN31, RARRES1, MKNK2, MARCKS, TCEAL2, TRAT1, PIK3IP1, RBMS1, RNF167, SPOCK2, ARHGEF6, TCF7, CASP7, IRF7, DCLRE1C, OSTF1,
NEFM, GNA13, STEAP1, SPRR2B, LTB, CAMK2N1, DNTT, REL, ATP5PD, IGF1R, PRKCQ, ERGIC2, PHLDA1, KPNA4, CD200, ADIRF, ABCA12, LAMA4, FMO4, SELE, PTPRZ1, DHRS3, PRPH, CNN2

Decreased expression (250):
MAP7 RNASE1 RTN2 ADO ZBTB18 EEF1A2 PHACTR2 GNA11 NRGN FASN ANPEP CXCL14 DLK1 TIMM22 KAZN TMEM158 SELENOP TSPAN12 NXN LRIG1 TMSB15A TXNDC9 SDC2 SEPTIN10 ELN
CPVL KRT23 PDZK1 TNNT1 IGFBP1 FARP1 IMPA2 CLGN FOXM1 FGFR3 CPB1 PRKAR2B PROM1 TOX3 AKR1C3 SPP1 HSD17B2 CHN2 PDGFRA LDOC1 RAB40B P4HTM NPTX2 PTPRD ASRGL1
CDC20 NPY1R NNMT AKR7A2 CLU COL4A5 DNAJA3 RPS4Y1 AKAP7 NPY PFKM MBL2 APOD SLC37A4 FIS1 GNAS MGLL SPON1 TBC1D16 NUSAP1 HOXB2 EFHD2 GPX3 LIMCH1 SLCO4A1
RAPSN NAA40 INSIG1 PRKCZ LGR4 FAIM PLAGL1 APOB CRISP3 HMG20B C14orf132 MYBL1 GSTM3 TRAPPC4 ACADVL LGALS1 DAB2 PRC1 SLC20A1 LY6E SKIC2 RNPS1 GPM6A HMGB3 KCNK3
NMU NINJ2 PDGFC ABCC4 TIMP1 TK1 SUB1 SOX11 NPM3 DGKZ TUBA1A CRIP2 SMARCA1 DDAH1 CP PKM TACC3 CCDC92 GTSE1 BNIP3 SAC3D1 DDX39A CAMKK2 GSTT1 REEP1
POLR2E WASF1 KCNS3 EREG TOB1 YKT6 INPP5A UGDH SLC1A1 PIAS3 ARHGAP29 CBX6 MCM5 PTP4A3 LOXL1 PERP MAP3K5 LPAR1 FXYD6 HMGN5 KIAA0930 RACGAP1 CIT SOSTDC1 CEP70
LMNB2 MRPL12 DHCR7 SI CRY1 NAV3 KIF20A MB ACSL4 PDPK1 KLHL23 ISYNA1 IL1R1 ASPH LGR5 OBSL1 HNMT MANSC1 SLC3A1 HADHA DPM3 NUP210 ANXA4 F13A1 BAD
AKT1 PFN2 IQCE PSRC1 ADAM9 CLEC3B RPA1 ARPP19 TROAP CRIM1 ESPL1 KANK1 PPP1R1A ZSCAN18 PLD3 SRC S100A4 MN1 DAPK1 SLC38A1 TNNI2 ABHD17A DVL1 BTBD2 FST
PAX6 PSD3 THAP12 LRP8 PDLIM5 CDKN1C CCR1 CD36 BCAT2 NADK EML3 MAEA STK39 DNMT1 TGFBR3 APLP1 TPH1 NISCH TLE2 UGT2B15 MCUB HAUS3 MACROD1 GPC1 PDE10A
DPT DNMT3B BIRC5 KLHDC3 LBR SIDT2 ABCA2 NELFB KCNE4 GNG10 TNNT3 DHCR24 CUX2 KRAS BRINP2 PLAAT1 OLFM1 LMNA CCP110 MTCL1 ECI2 CRP CHI3L1 TNC ST6GALNAC5
